Organism: Homo sapiens
Source: Enrichr library RummaGEO DrugPerturbations 2025
Set type: genes differentially expressed after treatment with a drug or compound
Resource: https://rummageo.com/

Up-regulated or higher (1142):
AAR2, ABCA6, ABCA8, ABCB10, ABCC5, ABRACL, ACADM, ACBD5, ACCS, ACKR4, ACLY, ACTA2, ACTR2, ACTR3, ACTR8, ADA2, ADAM9, ADCK1, ADD1, ADI1, ADIPOR2, ADNP, AEN, AGA, AGPAT3,
AIDA, AK5, AK6, AK8, AKAP7, AKAP8, AKT1S1, ALG14, ALG8, ALG9, ALKBH4, AMMECR1L, AMN1, ANAPC13, ANAPC16, ANGEL2, ANGPT1, ANKRD40, ANKRD44, ANP32E, ANXA3, AP1S2, AP5S1, APH1B, APOBEC3B,
APOBEC3C, AQP7B, ARB2A, ARFGAP3, ARHGAP1, ARHGAP19, ARHGAP27, ARHGDIG, ARL2BP, ARL6IP5, ARMCX1, ARMH3, ARPC3, ARSD, ART4, ASXL1, ATAD1, ATAD2, ATE1, ATF5, ATL1, ATL3, ATP6V1D, ATP6V1E2, ATP6V1G3,
ATPAF1, ATXN10, ATXN2L, ATXN7L3B, AURKA, AVL9, B3GALNT1, B3GLCT, B3GNT5, BAZ1A, BCL2L13, BDNF, BIRC2, BLOC1S2, BMPR1A, BMX, BNIP1, BORCS7, BRD2, BRD8, BRD9, BRMS1L, BRPF3, BTBD10, BTBD3,
BTG3, BTN2A1, BUB1, BUB1B, C18orf54, C19orf12, C2orf69, C3AR1, C4orf33, C5orf15, C5orf24, CAB39L, CAPZA1, CARD6, CARD8, CARNMT1, CASC3, CASD1, CASP4, CBFB, CC2D1B, CCAR1, CCBE1, CCDC149, CCDC32,
CCDC43, CCDC50, CCDC85A, CCNA2, CCNB1, CCNI, CCT2, CCT3, CCT5, CD164, CD200, CD302, CD9, CDC16, CDC23, CDC25A, CDC37L1, CDC6, CDCA2, CDCA3, CDCA8, CDIN1, CDK1, CDK17, CDK5R1,
CDKAL1, CDKN1B, CEBPD, CENPH, CENPL, CENPM, CENPN, CENPO, CEP135, CEP15, CEP20, CEP55, CEP97, CERS2, CFH, CFL2, CHD3, CHEK1, CHFR, CHIC1, CHRAC1, CHST3, CIAO2A, CIP2A, CISD2,
CKAP2L, CKS1B, CKS2, CLCC1, CLDN1, CLDN11, CLDN12, CLDND1, CLIP1, CLIP4, CLMP, CLN3, CLPB, CLPX, CMBL, CMPK1, CMTR2, COA7, COASY, COG7, COIL, COL5A2, COL6A1, COMMD7, COPG2,
COPS3, COPS7A, COPZ1, COQ10B, COQ7, CPPED1, CPSF7, CRACR2A, CRCP, CREM, CRKL, CRPPA, CRTC3, CRY2, CRYZ, CSDE1, CSE1L, CSRNP2, CSTF3, CTCF, CTPS1, CTPS2, CUL1, CUL4A, CUL7,
CYCS, CYP51A1, CYTH2, DARS2, DAZAP2, DBF4, DCBLD1, DCK, DCP2, DCPS, DCTD, DCTN4, DCTN5, DCUN1D1, DDAH1, DDHD2, DDX3X, DDX5, DDX59, DEGS1, DENND6A, DEPDC1, DEPDC1B, DFFB, DHFR,
DHRS12, DHRS3, DHRS4L2, DHX30, DHX38, DHX9, DIAPH3, DIDO1, DIS3L, DLGAP5, DMTN, DNA2, DNAAF9, DNAJB12, DNAJC11, DNAJC18, DNAJC27, DNAJC5, DNAJC7, DNM1L, DNMT3A, DOCK7, DOLPP1, DPH3, DPP3,
DRAM1, DROSHA, DTL, DUSP16, DUSP3, DYNC1LI1, DYNLL1, ECPAS, ECT2, EDA2R, EDNRA, EDRF1, EI24, EIF1, EIF3A, EIF4A1, EIF4E2, EIF4ENIF1, EIF4G1, ELP3, EMP3, ENOSF1, EPB41L3, EPC1, EPS8L2,
ERAP2, ERCC3, ERLN, ERMAP, ERMARD, ESPL1, ETFDH, ETV1, EXOC7, EXOSC10, FAABTP, FADS2, FAIM, FAM120A, FAM168B, FAM193A, FAM216A, FAM217B, FANCD2, FANCI, FANCM, FASN, FASTKD2, FBN2, FBXO10,
FBXO22, FBXO5, FBXO6, FBXO7, FERRY3, FEZ2, FGF13, FHIP2A, FKBP11, FKBP5, FKBP9, FMC1-LUC7L2, FOXM1, FPGT-TNNI3K, FSTL1, FUBP3, FUNDC2, FUT8, GABPB1, GABPB2, GALC, GANC, GAREM2, GATA3, GATAD1,
GBE1, GBP1, GCFC2, GDI2, GDNF, GEN1, GIMAP2, GIMAP7, GINS1, GJD3, GK5, GLE1, GLIPR1, GLMN, GLUL, GMEB1, GMEB2, GNA14, GNB1, GNB4, GNE, GNPAT, GOLGA1, GOLGA2, GOLPH3,
GOSR1, GPATCH3, GPR180, GPX7, GPX8, GRID1, GRPEL1, GSTA4, GSTM3, GTF2I, GTF3C6, GTSE1, H2AC6, H2AZ1, H2BC21, H2BC5, H3-3B, H3C7, HACD1, HCFC1, HDAC6, HDDC2, HDGF, HDHD2, HEATR6,
HERC4, HEXIM1, HFE, HGSNAT, HHIPL1, HINT3, HJURP, HLCS, HMGA2, HMGB1, HMGB2, HMGB3, HMGCS1, HMGN2, HMGXB4, HNRNPH1, HNRNPK, HNRNPU, HP1BP3, HRCT1, HSD17B12, HTR1D, HYLS1, IAH1, IARS1,
IFIT5, IFNAR1, IL17RA, IL1R1, IL33R, IL6, ILF3, IMPA1, INPP5B, INPP5D, INPP5E, INSIG1, INTS10, INTS3, IPO11, IQGAP3, IRAK1, IRGQ, ISCA1, ITFG2, ITGAE, ITGB3BP, ITGB4, ITM2A, ITPRIPL2,
IVD, JADE1, JADE2, JAK3, JPT2, KANK1, KANSL2, KAT2B, KAT5, KATNAL1, KATNBL1, KBTBD2, KBTBD4, KBTBD7, KCNAB1, KCTD15, KCTD2, KCTD21, KCTD7, KDELR2, KDM2B, KDM4A, KDM5C, KEAP1, KGD4,
KHNYN, KIF11, KIF18A, KIF18B, KIF23, KIF2C, KIF4A, KIF5B, KIFBP, KLC1, KLF10, KLHL12, KLHL13, KLHL27, KLHL3, KMT2B, KMT5A, KMT5B, KNL1, KPNA2, KPNB1, KPTN, KYAT3, LAMA2, LANCL2,
LARP7, LARS1, LARS2, LATS2, LDHA, LDLR, LGALS3BP, LGR4, LIMD1, LMNB1, LNPK, LONRF1, LPIN3, LRIG3, LRRC41, LTAP1, LTBP1, LXN, LY6G5C, LYRM2, LYRM4, LZIC, MAGOHB, MAK16, MAP3K6,
MAPK1IP1L, MAPRE1, MB21D2, MCM10, MCUR1, MDFIC, MEIS2, MELK, MEMO1, MEPCE, METAP1D, METTL16, MEX3C, MFSD1, MGARP, MGAT4A, MGLL, MGST1, MICU2, MILR1, MINDY1, MIX23, MKRN3, MLH1, MMADHC,
MORF4L1, MPDU1, MPPE1, MPZ, MPZL3, MRPL35, MRPL41, MRPL45, MRPL48, MRS2, MSANTD3, MSH3, MSL1, MSMO1, MTA3, MTCH2, MTHFD1L, MTHFD2, MTMR2, MTMR9, MUSK, MVB12B, MYBL1, MYD88, MYO19,
MZF1, MZT1, NAAA, NACC2, NAE1, NCAPG, NCAPG2, NCAPH, NCBP3, NCOA5, NDC80, NDEL1, NDFIP1, NDN, NDUFA9, NDUFS1, NECAP1, NEK4, NEK6, NEK7, NEK8, NEMP1, NEXN, NFKB1, NFKBIA,
NFYC, NHEJ1, NIPA1, NIPAL2, NIPSNAP2, NIPSNAP3A, NME6, NMI, NMT1, NNMT, NNT, NOP56, NPEPPS, NPRL2, NRAS, NRBP1, NRDE2, NREP, NSD2, NSF, NSG1, NSMAF, NSUN4, NT5DC1, NUCKS1,
NUDT15, NUF2, NUP50, OCIAD1, OIP5, OPA3, ORC6, OSBPL1A, OTOGL, PAFAH2, PAIP1, PALMD, PARP16, PARP4, PARPBP, PARVA, PATJ, PBDC1, PBK, PBLD, PBX3, PCBD2, PCCB, PCDH10, PCDH7,
PCDHGA3, PCED1B, PCNA, PCNP, PCOLCE2, PDCD4, PDCD6IP, PDCL3, PDSS2, PDXDC1, PER2, PER3, PEX19, PEX7, PGBD2, PHACTR4, PHAX, PHF11, PHF19, PHF2, PHLPP2, PHTF1, PIAS3, PIEZO1, PIGG,
PIGO, PIGP, PIGU, PIGW, PIGX, PIP4K2B, PIP5K1A, PIR, PLK1, PLK4, PLP2, PLPP5, PLSCR4, PLXNB1, PM20D1, PMEPA1, PMF1-BGLAP, PMS2, PNRC2, POGLUT3, POLDIP3, POLE3, POLH, POLR2C, POLR2D,
POLR3B, POLR3D, POMZP3, PPA2, PPARG, PPCS, PPIA, PPIF, PPP1R8, PPP2R3C, PPP2R5C, PPP3CB, PPP4R1, PPT1, PRC1, PRDM10, PRDM11, PRDM15, PRDX3, PRG2, PRKAG1, PRKAR1A, PRMT2, PRNP, PRR11,
PRTFDC1, PRXL2C, PSMA4, PSMB2, PSMC1, PSMC2, PSMC6, PSMD7, PTCHD4, PTGFR, PTGR3, PTPN21, PTPN9, PTS, PUS7, PWWP2A, PYROXD1, QTMAN, RAB14, RAB18, RAB2B, RAB3GAP1, RAB6A, RABGGTA, RABIF,
RABL3, RACGAP1, RAD51, RAD51AP1, RAMAC, RAN, RAP2C, RB1, RBBP4, RBM22, RBM23, RBM3, RBM34, RBM39, RBM43, RBM4B, RBMX, RBMXL1, RCBTB2, RCC1L, RCC2, RECK, REEP5, RFX1, RGN,
RGS4, RHBDD2, RHOT1, RIPK1, RIPOR1, RMDN1, RNASE3, RNASEL, RNF103-CHMP3, RNF14, RNLS, RPF2, RPL7L1, RPN1, RPS4X, RPS6KB1, RRM1, RRM2, RRP12, RSL1D1, RSRC2, RTL6, S100PBP, SACK1G, SALL3,
SAYSD1, SBDS, SCAMP1, SCCPDH, SCMH1, SCML2, SDCBP, SDHB, SDHC, SEC14L3, SEC23B, SECISBP2, SEH1L, SELPLG, SEMA4F, SENP6, SEPHS1, SERINC3, SERPINB8, SERPIND1, SERPINH1, SERTAD1, SESN1, SETDB1, SF3A1,
SFXN1, SFXN4, SGPL1, SGPP1, SH3KBP1, SHCBP1, SHLD2, SKA1, SKA2, SKI, SLC12A7, SLC15A4, SLC17A5, SLC20A2, SLC25A13, SLC25A15, SLC25A24, SLC29A3, SLC2A10, SLC30A5, SLC35B1, SLC35D1, SLC35E2B, SLC35E3, SLC35G1,
SLC37A3, SLC39A11, SLC39A6, SLC41A3, SLC43A2, SLC44A5, SLC5A6, SLC66A3, SLC67A2, SLC71A1, SLC71A2, SLC7A14, SLC9A8, SLC9B2, SLF2, SLIT3, SLTM, SMAD7, SMARCA1, SMARCAD1, SMARCAL1, SMARCB1, SMARCD1, SMARCE1, SMC1A,
SMC4, SMG5, SMIM10L1, SMIM14, SMIM20, SMIM7, SMOX, SMYD2, SMYD5, SNRNP27, SNUPN, SNX12, SNX4, SNX6, SNX8, SOAT2, SP2, SPAG5, SPAG7, SPATA18, SPATA31H1, SPATS2, SPATS2L, SPINDOC, SPIRE1,
SPOP, SPPL2A, SPRED1, SPRYD3, SPRYD4, SREK1, SRGN, SRP68, SRPRA, SRPRB, SRSF1, SRSF3, SRSF6, SRSF7, SSPN, ST7L, STAM2, STARD4, STAT5B, STAT6, STIL, STK24, STK39, STK40, STMP1,
STRN3, STS, STX2, STXBP3, STYK1, SUMO2, SURF4, SUSD1, SUSD2, SUV39H1, SYNCRIP, SYNRG, SYPL1, TACC3, TACR1, TADA2B, TAF13, TAF5, TAF7, TAF8, TAF9B, TAL1, TARDBP, TARS1, TATDN2,
TAX1BP3, TBC1D3D, TBL2, TCEAL1, TCERG1, TCOF1, TDG, TDRD3, TEF, TEN1, TERF2IP, TFCP2, TFPI, TGFB1I1, TGFBI, THADA, THAP1, THBS2, THUMPD1, TIA1, TIGAR, TIMELESS, TIRAP, TLK1, TLR3,
TM9SF3, TMA16, TMBIM4, TMBIM6, TMCO4, TMED1, TMEM167B, TMEM18, TMEM192, TMEM237, TMEM254, TMEM267, TMEM33, TMEM35B, TMEM41A, TMEM64, TMEM68, TMEM80, TMEM87A, TMEM87B, TMEM98, TMEM9B, TMLHE, TMPRSS4, TMT1A,
TMTC1, TMTC4, TMX2, TNFRSF10D, TNFRSF12A, TNPO2, TNRC18, TNS3, TOM1L1, TOMM6, TOP1, TOR1A, TOR1AIP1, TOX, TP53, TP53I3, TPK1, TPX2, TRA2A, TRAPPC13, TRIB3, TRIM13, TRIM22, TRIM5, TRIP13,
TRMO, TRMT10A, TRMT2B, TRMT6, TRPC4AP, TSR1, TSTD2, TTC7B, TUBA1B, TUBA1C, TVP23B, TXNDC15, TYMS, UAP1, UBE2A, UBE2C, UBE2D3, UBE2D4, UBE2K, UBE2Q2, UBE2Z, UBE4B, UBFD1, UBTF, UBXN2A,
UBXN8, UFC1, UGP2, UHRF1, UHRF2, ULK2, ULK3, UMPS, UNC13B, UNK, UQCC1, UQCC6, URGCP, URGCP-MRPS24, URI1, USP1, USP11, USP18, USP21, USP22, USP40, UTP20, UVRAG, VAPA, VBP1,
VCAN, VCP, VEPH1, VMA12, VMA21, VPS33A, VPS35L, VPS36, VPS45, VPS4B, VPS52, VPS54, WARS2, WASHC2C, WDR45B, WDR6, WDR62, WDR81, WEE1, WSB2, WTAP, WTIP, XRCC5, YAP1, YIPF6,
YME1L1, YRDC, YWHAE, YWHAZ, YY1AP1, ZBED1, ZBTB1, ZBTB18, ZBTB5, ZBTB8A, ZC3H7B, ZDHHC2, ZDHHC4, ZEB2, ZFAT, ZFP64, ZFP91, ZFX, ZMYND11, ZNF16, ZNF18, ZNF213, ZNF24, ZNF254, ZNF285,
ZNF33B, ZNF367, ZNF43, ZNF469, ZNF558, ZNF583, ZNF592, ZNF595, ZNF646, ZNF655, ZNF678, ZNF680, ZNF710, ZNF714, ZNF85, ZRSR2, ZWINT

Down-regulated or lower (1296):
RUSC2, OLFM2, MAMDC2, ENTPD1, PPP3CA, TNFSF10, TMEM248, NFRKB, PHC1, DPF3, UTY, ITGA10, CERS1, KIT, IDS, KLHL6, MARCHF9, C12orf60, RAB11FIP1, KLF13, PSMD2, COL12A1, EFNB3, AHDC1, NES,
TNFAIP1, ARHGAP18, CELSR3, CNRIP1, KIF12, NTNG2, AFAP1L1, LSG1, RPL9, EFCAB12, HES7, SORBS1, TXNDC16, NRARP, COX11, SLC25A29, SWI5, SH3RF2, LDHD, GRHL1, GLB1L, ST6GALNAC3, TTLL10, CXADR, PXK,
SLC25A27, NYNRIN, ABCG1, FLNC, DPP4, MAP3K9, CRMP1, KCNK1, RAB36, FAM117A, MMP9, ENPP5, ALAD, LTB4R, WDR17, KLF8, FOXJ3, GIMAP6, ARRB1, POU3F1, PTP4A2, C14orf132, GPR173, NPRL3, INPP5F,
AHR, ATP1B1, CHST2, IFT70A, PDLIM1, COL1A2, TNFRSF19, RNF24, ARMH4, MMP1, ARG2, CHSY1, TRO, ACTN4, KLK1, SH3BP5, CACNA1H, RTBDN, SLC5A9, COL13A1, LRRC8B, ABCB9, GDE1, NPAS1, JAK1,
CLMN, EHD3, SGCE, VWF, JAG1, WDR54, IL32, PDE3B, PALM2AKAP2, MCCC1, C1orf198, CFAP57, RNFT2, MEF2C, HHEX, EBF3, MAP3K21, P3H2, SPATA22, OSBPL7, PDZD7, UVSSA, PALLD, ZNF367, ADD2,
PTPRA, DNASE1L1, PRCP, SPNS2, PAPLN, CALD1, THEMIS2, TRIM72, CORO6, FAM241A, BACH2, DIPK1A, SKAP2, GOLM2, NECTIN1, NUDT11, MAN1C1, IL18BP, CDK5RAP1, SIPA1L3, MAMLD1, PTGR1, METAP1, FBLN5, RTN4RL2,
TDRKH, ITGB5, OAF, GCNT1, TMEM43, ADAM22, HYOU1, CYB5A, FAM131B, IFT57, ATP1A4, PRKAR2B, SH3GL3, GOLGA8A, SGSM1, GAA, SLC22A17, TEX2, UBE2E2, SLC4A11, HID1, PKN1, LTBP4, IL18, RTN2,
CD34, NOTCH1, SULF2, DPYSL2, CRIPT, DNER, PICALM, PAIP2B, DOCK6, ASS1, BBS12, FBXO41, TDRD9, TMEM63C, CPOX, WARS1, NOMO3, NEK9, EFNB2, TUFT1, APLN, GPX3, NOMO2, SPECC1, BMP2,
ANOS1, SYNPO, BGN, CHST15, CHST6, PRKCSH, LAPTM4B, NT5E, ITPR1, PPFIA3, BACE2, H1-0, NPTN, SPINK2, SLC25A23, NFIL3, NUDT6, EMILIN1, MYO1B, RIN2, MYO9B, PGAP4, PTGIR, ROBO4, EPOR,
DDX3Y, ADRA1B, PRMT2IP, ANKRD6, LHX9, F2R, MYOZ2, MOBP, MYEOV, SV2A, RAB37, JCAD, RBMXL2, TMEM131L, PRELID1, DDIT4, TNFRSF21, AP1AR, TGFA, ALDH4A1, NAP1L3, PHLDA1, KIF5C, SEC14L1, CTSK,
DBNDD2, CASZ1, FGFR2, GNG11, KIAA0040, APLP2, ELMOD1, CNEP1R1, LIPG, SPINT1, NOL4L, REPS1, RHOBTB3, C6orf58, TMEM132A, HOXD8, SEMA6B, PLXNA3, LLGL2, CACUL1, VSIR, SLC12A2, ZNF664, SLC41A2, KIF26A,
YAE1, RNF144B, PITPNA, NHERF1, FBLL1, TMEM151A, RAI14, CD24, P2RY2, TC2N, MGAT5, B4GALT1, DCUN1D3, ZNF682, GABRA2, FMNL3, ALOX5, GYPC, GBP2, HPSE, PPM1K, SNPH, FNBP1L, SLC23A1, UQCRC2,
LAMC2, WDR19, RNF212, SNRK, TMEM260, CLDN5, VAT1L, SSBP3, FZD2, DRC11, MMP15, CDR2, DCAF12L1, ADAMTSL1, HYCC1, TPMT, SEPTIN4, COG5, PLEKHO1, HPCAL4, RAMP2, HS2ST1, CD40, YPEL2, ENAH,
PALD1, S1PR1, SLC1A1, CTSC, PTGS1, ARMCX2, SSTR1, KCTD12, MYCBP2, NQO1, APLP1, ANGPTL4, AFAP1L2, CYFIP2, GALNT6, TENT5B, TMEM25, PCDHGB5, SYNE3, RUNDC3A, IL3RA, HLA-DMB, CCM2L, VCF1, ANKRD1,
CDH4, ECD, ALDH6A1, GLI1, TXNDC5, CNN3, FILIP1, CLCN4, MAP3K13, PCDH12, MMEL1, KCNK6, PRRT1, ELMO1, LMO2, CA12, CORIN, TMEM243, ANGPTL2, DSE, EFNA1, CD93, LRRFIP1, CYYR1, CNKSR3,
AFF1, AKAP12, CD276, PDGFRL, GRSF1, CALCOCO2, CXCL6, LIMCH1, LRFN1, ADAMTS3, BATF3, NATD1, ERC2, TCTN3, CELSR2, RHOF, DENND3, ACSS3, CREB3L1, SIDT2, TRABD2A, TIE1, PLPP6, NCOR2, SMYD3,
SYT9, RASSF2, YBX2, MEGF9, PTPRR, SRRM3, GALNT17, RSAD1, SUSD5, PLK2, STEAP1B, NRGN, IL17RD, TOX2, NUMB, PEG10, WFS1, NEFL, SNX22, POF1B, PDK4, ADRB2, ATP8B2, ANXA1, GIMAP4,
TMEM108, DIABLO, NOTCH3, MAPK8IP1, FXYD6-FXYD2, DAB2IP, THBS1, BCKDHB, PLXND1, ZMIZ2, HMGN4, CRACD, FAM120B, MMP2, NMT2, PPP1R16B, MAN2B1, RALB, BMAL1, MAN1A1, HLA-A, CMTM6, TANK, EPHA4, ECE1,
CXCL1, ARHGAP29, ETNK2, LIMA1, SMG7, PNMA2, CLEC1A, LRRC8A, TIFA, LRRC75A, GFRA1, GDPD5, IRF6, GTF2E1, ZFP36L1, PPM1J, RELL2, CTNND1, SAMD5, PODXL, CRIM1, SRCIN1, FKBP14, TRIM25, GABRQ,
CHRD, CYP2U1, KYAT1, RUNDC3B, LMOD1, FGF11, CCNC, TLE3, COLEC12, FCHO1, MANBA, ACE, BMP5, ZNF250, DNAJC22, LRRC8C, RGCC, HCN2, PLTP, PRXL2A, EPHX1, SCAMP5, COASY, IQGAP2, CLDN10,
IGFBP2, GZMA, SIX4, MMP28, HACD4, TMED2, ANKEF1, TTLL6, ITPRIP, ANKS6, MAPT, LYPD1, PTPRM, ITGA2, TACC1, SCIN, NHSL3, PDGFB, DYNLL2, ZNF117, C2CD4B, PLSCR1, BMF, DR1, DNAJB5,
PITX3, SCUBE1, CAMK2N2, ZIC1, PVR, SMURF2, CDH13, RILPL2, TPBG, JAM3, SIRAL1, TTYH2, FAM24B, RNF115, CLSTN1, PHGDH, TGM2, DLL1, MAP3K12, CYTL1, CNTNAP1, ARL4A, ZNF70, RAP2A, SIAE,
SLFN11, ADIPOR1, TP53I11, PLEKHA7, RSU1, COL4A1, ARHGAP9, STARD8, RAB3IP, SOD2, FGF12, RSPO3, SRP14, C17orf107, RRAGB, EXTL3, MSN, ZNF516, PAPSS1, PPARD, CALCRL, FAM89A, SEMA6A, ITPKA, GIPR,
FGF5, SP6, TSPYL4, PLCXD2, DEPP1, SNAP25, LFNG, SFRP1, DACT3, TBC1D1, CORO1A, EML2, PLS1, SLC25A45, KDR, TRIM32, GDF6, RSPH4A, FAM229B, PRRG1, TSPAN14, ADARB1, CDCA7L, CDKN1C, GALNT1,
GPRC5B, ST8SIA4, CAMK1D, EXOC3L1, IGF1, NRP2, STK32B, PTPRB, TPST2, PIAS2, EPHB2, ELOVL4, SCN1B, EXT1, ATP2B1, SEZ6L2, SCN5A, ADCY4, SLC48A1, OAZ2, DPYSL3, PRAG1, SHC2, SERPINE1, MLEC,
GK, EPB41L4B, ZMYND8, AHCYL1, GPR162, PLCB1, ZCCHC17, ESM1, PRDX1, PDGFRA, RNF141, CXCL3, SLC7A8, FAM107A, SPESP1, TOX4, KIF20B, ETHE1, ERGIC1, FHIP1A, DKK1, ZNF853, DAG1, EEF1A2, NEDD4L,
GIMAP8, DPYD, POGLUT2, THSD1, SDC4, P2RX7, PTPN13, UBL4A, BMP8A, CALU, SMAD3, PAX9, HMG20A, CCNYL1, NIBAN1, MAML3, ADGRG1, ZNF439, SLC2A3, KLRG2, PRAF2, FABP5, BZW2, FBH1, RNASE1,
INKA2, DCTN1, IFT172, CGN, SORL1, EMP1, ADGRB2, PIP5KL1, DUSP4, PTK2B, HEG1, UNC13D, MPRIP, ATG4A, TNFRSF9, SUFU, KCTD19, EFHC1, FLII, HHIP, USP4, HPS3, CCNA1, BCL11B, ZSCAN18,
PCCA, TMCC3, TMEM59L, TINAGL1, GRB14, NPC2, ASAP3, WSCD1, GPC5, EXTL2, MAML2, SWAP70, KDM5D, NOVA2, ATP8B1, CSRP1, LPCAT2, ACKR4, PLPPR3, CKB, TRAM2, TSPAN2, RASGEF1A, PIK3C2B, GLCE,
OGDHL, EPAS1, SPIRE2, PLA2G12A, HMCN2, RARA, RASGRF2, CERK, DGKA, TMEM88, OSBPL9, SLC44A1, KLHL29, OGFRL1, USP32, SPAM1, CTSB, MCAM, TXNRD1, MAPK8, CDK7, WSB1, KCNN2, GABBR1, TNNT1,
CCL2, AIG1, MMRN2, TFPI2, GLYAT, AJUBA, SOBP, NME5, FKBP7, RIMKLB, TNFSF18, SQOR, EIF2B2, UNC5A, CCDC152, GRAMD2B, DAB2, TLDC2, RHBDL3, IER3, GABBR2, SEMA3G, GPC1, MYO6, TRAPPC9,
FRAS1, KRT7, P4HA3, ATP8A1, TTLL7, SMIM10L2B, ABCB1, TES, CLSTN3, GVQW3, TRAK1, CS, MTSS1, NID2, ADGRF5, CTNND2, CAVIN2, INKA1, ITGBL1, COL5A3, CDA, TNS1, EFNA3, LYNX1, RNF13,
AMPH, NFASC, STAC2, FOXO1, GNAZ, RAVER2, TSPAN15, PELI2, MMUT, STOM, SEPTIN3, IRX4, AP3M2, TMEM86A, FGFR4, GIPC2, LZTS1, KCNH2, LRRC4B, SORT1, LDB2, NTPCR, CHML, LAMP2, GDF11,
VWA1, STMN3, FLT4, TNFSF15, SLC6A6, PHLDB2, L2HGDH, GORASP2, PTGIS, CHRNB1, ASPHD2, LRRC32, TNK2, CPT1C, LTA4H, CLDN7, PLPP2, AXIN2, RGS3, ITGA9, WNK4, MAP3K14, LDAF1, ZIC4, TMEM158,
CFH, TMOD2, PCSK1, PRPS2, ABCA7, TOMM34, DRC10, SLC8A1, PELI3, ABCB4, ARHGEF7, ARHGEF40, SLC25A37, HLA-B, MYO1D, WWTR1, PDGFC, PLCB2, CD47, GJA1, CHST11, CYP39A1, MICB, MEDAG, CARD16,
NEDD9, DHX40, SEMA3A, PLAT, ERP44, BET1, RPGRIP1L, PREX1, IFT20, CACNG7, F2RL2, SVIL, FAM107B, PLCG2, MRC2, TBC1D30, SOX17, ADGRA2, LMTK3, FAM171B, PACS1, PGF, STK38L, FABP4, ITGA11,
ANKRD55, IFNGR1, ALDOC, CCDC184, BMP4, AGAP2, ACSL3, RGL3, GSAP, GLT8D2, CRACR2B, KIF5A, OCLN, INA, RGS9BP, KIF21B, GRAMD1C, SPRY1, CGNL1, TNFSF4, CADM1, DHH, ARMC9, BCL11A, PCSK1N,
FLNA, CRTAC1, OLFML2A, TM4SF1, BCR, NXPH3, BCAM, NUDT4, CCDC148, ABLIM3, IGSF3, CDH24, CEP63, SLCO2A1, ITM2C, RAB6B, TGFBR2, NLK, ATP1B3, NRIP3, ABAT, FAM131A, NFE2L3, STC2, LAMB1,
TUBA4A, PSME4, KREMEN1, DHTKD1, COL27A1, CLIP2, PTCH1, SFXN2, ALDH2, REPS2, SH2B3, ZFY, SLC7A7, EML6, APBA1, LMLN, SEL1L3, HAND1, SLC2A4, ENTPD8, HAPLN3, ENDOD1, CYP2S1, CPXM2, PARM1,
HADH, BCL10, JUN, RASSF4, HBEGF, CAV2, TPST1, CFAP54, GGCX, CALCOCO1, MLLT3, REM1, TFDP2, ACSM3, CCDC25, PLEKHO2, CLASP1, SH2D3C, BAALC, TSPAN18, PTPRU, SGIP1, NOTCH4, TBC1D8, CADM4,
ANKRD34A, RUNDC1, SH3PXD2B, EMCN, ACKR3, ITGA1, PDGFD, SUN1, TNFAIP3, MCU, TM2D2, GSTT1, DNM1, PRTG, METTL23, CCDC80, HDAC5, RAP1A, KAT7, PBXIP1, CRYBG1, CD109, PSIP1, SNCB, SIRPA,
ARHGEF3, CCNJL, MAPK15, ELOVL7, SYNGR3, NUDT4B, SORBS2, GRIK5, TIMP2, ITGB3, SULT1E1, CD55, HR, CASKIN1, ROBO1, RHOJ, ZBTB46, JOSD1, INTS13, IFI30, CCND2, TUBB2B, POU2F2, TRNP1, GPR85,
A2M, MIDEAS, ZCCHC12, RNASE12, COL18A1, TAMALIN, USP48, MCUB, F11R, TMEM47, FSCN1, SLC9A9, MCF2L, ITGA3, MED15, CYRIA, NDRG4, TCEA1, PLAU, ST3GAL1, SRGAP2, CYS1, RALA, RAB39B, ALDH7A1,
AIF1L, ADAM15, ARHGAP6, MGP, ADGRL1, CBX2, C1orf226, CNNM2, GSDMB, HTRA1, ZNF90, ESPN, BMP6, OSBPL6, FANK1, CACNG8, MYH9, CD274, JUP, TCIM, CAP1, PRKD2, SLC17A7, VASH1, TNFAIP2,
GASK1B, LMCD1, CUL9, ARHGAP26, USP9Y, FBXO32, DLC1, LAMP3, SPEG, PDE4B, NDRG1, DHRS13, TAC4, ELAPOR2, ANKRD45, VLDLR, GPR4, NRK, PCSK7, NEFH, TRAPPC6A, SND1, PCNX2, FBXW2, ASGR1,
PPP4R4, CEACAM21, ODAD3, AKR1C1, CHORDC1, MOB3B, GULP1, SHANK3, NCAM1, HMCN1, PPP1R14A, TPCN1, CDH5, TLE1, SMOC1, DDX24, RTL10, SIGLEC9, ITGA6, MPZL1, KLHL36, BMERB1, CARMIL2, MAGT1, CABCOCO1,
TCF7L1, SH3TC2, SLC43A3, ORC5, TMEM38A, MARCHF5, EFNB1, ZNF132, C1QTNF1, KCNH3, PRRT2, REEP6, SIK3, BEX2, SYT5, PRKCH, RPS4Y1, PITRM1, C1orf54, FBLN7, MMD, EDN1, EIF1AY, NUAK1, MYLK,
CAV1, BARX1, MMP17, DIPK2B, CXXC5, DAD1, DENND11, MIMS2, TSPAN13, CHPF, GPR176, HLA-DRB3, LOXL2, PTK7, USP2, CHST1, SYT7, PODXL2, MEF2D, TIPARP, LAYN, CYTH3, KCNAB2, NTN4, OTX1,
PDE2A, TACSTD2, ASPHD1, ZDHHC23, GPRIN1, SRPX2, FLRT2, LRIG1, COLGALT2, SEMA4G, SGTB, SNX18, PLCB3, NKD2, FGFR1, PAQR8, GOLIM4, CD44, FBXO3, COTL1, BCL2L11, INPP5K, RIPK2, TMED7, SYT14,
PGPEP1, FAM124B, LAS1L, CEP57, SNAPC1, ETS1, ST3GAL5, LNX1, ADORA2A, CD82, ANKRD63, PCYOX1L, ARHGAP45, TSHZ3, NDRG2, DUSP6, METAP2, GIMAP1-GIMAP5, TSPAN5, BCL6, ZNF48, MCF2L2, PCDH1, NID1, FGFR3,
MAGEH1, CFAP52, MFGE8, SHROOM4, TWSG1, DYSF, CX3CL1, TNFRSF11A, MT3, SOX4, GSDME, NABP1, MAML1, ZDHHC3, FZD4, ACSF2, ENO2, NCKIPSD, DNAH11, PRRT3, DKK3, GSTM1, SLC22A23, GMDS, CXCR4,
ANO10, CCN2, FYN, FBLN2, GCNT2, MYO5C, HLA-F, CMIP, FANCE, CHRNE, PRICKLE1, NPR1, SCD, GAS6, CHSY3, PLCD1, CHRM4, CPXM1, F2RL1, TNFRSF1B, STK39

Gene list: GSE77108 4 V 1 SAHA HUMAN
Study: GSE77108
